Gene set: LJP009 MCF7 24H-GSK-2334470-3.33
Species: Homo sapiens
Database: Enrichr library LINCS L1000 Chem Pert
Set type: genes differentially expressed after treatment with a drug or compound
Resource: https://clue.io/

Up-regulated or higher (57):
ABLIM1, AGR2, ALDH5A1, AMDHD2, AMIGO2, ANK3, AQP3, CALML5, CD24, DAAM1, DDB2, DDX3Y, DRAM1, DSG1, EIF1AY, FDXR, FHL2, GDF15, GSPT2, H2AC6, HEATR1, HSPA2, IER5, IFNGR2, IL6ST,
ITPRID2, KRT1, LY6D, MAPT, MEG3, MLPH, NID1, NINJ1, NOP53, NT5E, PAPSS2, PLSCR3, PSPH, RPL37A, RPL38, RPS27L, RPS4Y1, RRP12, RUNX3, SCGB2A2, SCUBE2, SH3BGRL, SLC1A1, SMAD3, ST6GALNAC2,
TFF3, TGFBI, TNS3, UGT2B28, YBX3, ZFP36L1, ZMYM2

Down-regulated or lower (59):
AKR1C1, VSIG4, CDH3, TPD52L1, SELENOP, TOMM34, LGALS1, CCNB1, C3, LPAR6, GCLC, GRWD1, CES1, POSTN, TAGLN2, MAGEA6, JCHAIN, MAGEA3, HK2, MGP, ANOS1, HCLS1, SLC7A5, FDFT1, CDH1,
KRT19, TARS1, VDAC1, RGS5, GHR, VEGFA, SNX10, ZIC1, TENT4A, DMTF1, LPXN, PTGER4, ME1, CCT2, GPX3, PCDH17, TRIP13, AKR1C2, ODC1, CPE, SAMSN1, CCDC86, AKR1C3, HSPB8, IGL,
PLA2G2A, MAOA, CD163, LTF, ADA, DDX17, STK26, RGS1, CSRP2
